Silenced gene: ZNF211
Species: Homo sapiens
Database: CM4AI KOLF21J CRISPRi Gene Perturbation Atlas, Harmonizome

Up-regulated genes (241):
A3GALT2, ABCA13, ABCA9, ABRA, ACKR3, ACSL5, ACSM2A, ADGRE3, ADGRF1, AFAP1, AKAP10, ALDH3B1, ANKRA2, ANO4, ANXA10, ANXA2R, AQP6, ARHGEF2, ARL4C, ARL5C, ASRGL1, ATF1, ATF6B, AWAT1, B4GALNT1,
BIN2, C1QL3, C3orf70, C7, CA5A, CAMP, CATSPER3, CBLN3, CCDC92, CCL17, CD180, CD5, CDO1, CEACAM3, CFAP53, CFB, CGB7, CHRM1, CHRNA1, CIMAP1D, CLCNKA, CNKSR2, COL12A1, COXFA4L2, COXFA4L3,
CPHXL, CPN2, CSDC2, CTAGE9, CX3CL1, CXCL16, CXorf58, CYP2C19, CYP2W1, CYP4F12, DAPL1, DBX2, DCT, DENND2A, DISC1, DISP2, DMRTC1B, DNAAF1, DOK7, DRC2, DSPP, EFCAB12, EFCC1, EFHB, EHD4,
EMCN, ENTPD8, EPN3, ERAS, ERFE, ERMN, EVPL, FBXO39, FBXO40, FBXO7, FCN3, FIRRM, FMO2, FRK, GABRG1, GATA3, GATA5, GBP6, GGT1, GJC2, GNG11, GNLY, GPR107, GPR155, GPR75,
GPX2, GRAP2, GREM1, GSX2, GUCY2D, H3C8, HEATR9, HGD, HHIPL2, IL12RB1, IL2RB, IMMT, ISLR2, ITK, KIAA1549, KLF2, KLK11, KLK15, KNTC1, KRTAP4-5, LAMB4, LCN12, LDHAL6B, LHX2, LOC124903372,
LOXHD1, LRRC15, LRRC18, LRRC72, LZIC, MAGED4, MBLAC1, MEPE, MLC1, MRAS, MSX1, MT2A, MYCT1, MYO6, MYOCOS, MYOM2, NASP, NEUROD4, NEUROG3, NHLH1, NHLRC4, NLRP1, NPBWR1, NPIPB15, NPIPB9,
NPR3, NXPE1, OR14A2, OR52A5, OR6B1, ORM2, OSR2, P2RX6, PARVB, PCDHB13, PCDHB8, PGBDF, PIK3C2G, PIWIL3, PLA1A, PNMA5, POLR3F, PRDM1, PROM2, PRRT1, PRSS38, PRTN3, PSCA, PTGER1, PTGS2,
PTPRK, PVRIG, QRFP, QRICH2, RABGEF1, RABGGTB, RASGRF1, RGS4, RHAG, RPL23, RTN4RL1, SBK3, SERPINB11, SGIP1, SHOX2, SIGLEC15, SLC22A11, SLC22A7, SLC23A1, SLC2A14, SLC30A2, SLC6A13, SLC9D1, SLCO1B3, SMYD1,
SNX10, SOAT2, SPDYE11, SPINK6, SRGN, SSC5D, STAP1, SUGT1, SULT2B1, TAS2R50, TBPL2, TBXA2R, TBXT, TDO2, TEX50, TGFBR2, TLR10, TMEM129, TMEM177, TOM1L1, TPH1, TPPP2, TRAF3IP3, TRARG1, TRIM50,
TRIM74, TUBA3D, TULP2, UBA7, UBE2U, UCN2, UCP1, UNC45B, URAD, VMO1, WEE2, WFDC8, WNT2, ZAR1L, ZGLP1, ZNF714
